LJP008 PC3 24H-GSK-J2-0.37
Homo sapiens, Enrichr library LINCS L1000 Chem Pert

Set type: genes differentially expressed after treatment with a drug or compound
Resource: https://clue.io/

Up-regulated or higher (24):
- COMT (catechol-O-methyltransferase)
- PGAP1 (post-GPI attachment to proteins inositol deacylase 1)
- MTSS1 (MTSS I-BAR domain containing 1)
- SLC2A3 (solute carrier family 2 member 3)
- MSRB2 (methionine sulfoxide reductase B2)
- GRN (granulin precursor)
- TLR4 (toll like receptor 4)
- TNNT1 (troponin T1, slow skeletal type)
- MYBPC1 (myosin binding protein C1)
- TSPAN13 (tetraspanin 13)
- TXNIP (thioredoxin interacting protein)
- IFIT1 (interferon induced protein with tetratricopeptide repeats 1)
- PRKCQ (protein kinase C theta)
- TTN (titin)
- EIF1AY (eukaryotic translation initiation factor 1A Y-linked)
- DDX3Y (DEAD-box helicase 3 Y-linked)
- GRIA2 (glutamate ionotropic receptor AMPA type subunit 2)
- RPS4Y1 (ribosomal protein S4 Y-linked 1)
- ZIC1 (Zic family zinc finger 1)
- GSTA4 (glutathione S-transferase alpha 4)
- IGL (immunoglobulin lambda locus)
- GCLC (glutamate-cysteine ligase catalytic subunit)
- CDH2 (cadherin 2)
- SLC27A2 (solute carrier family 27 member 2)

Down-regulated or lower (42):
- MME (membrane metalloendopeptidase)
- PDGFRL (platelet derived growth factor receptor like)
- TFPI (tissue factor pathway inhibitor)
- CD24 (CD24 molecule)
- IGFBP5 (insulin like growth factor binding protein 5)
- ARHGAP29 (Rho GTPase activating protein 29)
- PLAU (plasminogen activator, urokinase)
- COL10A1 (collagen type X alpha 1 chain)
- FLRT2 (fibronectin leucine rich transmembrane protein 2)
- AKAP12 (A-kinase anchoring protein 12)
- PLXNC1 (plexin C1)
- STEAP1 (STEAP family member 1)
- IGF1 (insulin like growth factor 1)
- FST (follistatin)
- PEG3 (paternally expressed 3)
- GOLGA8A (golgin A8 family member A)
- GOLGA8B (golgin A8 family member B)
- SMARCC1 (SWI/SNF related BAF chromatin remodeling complex subunit C1)
- NID2 (nidogen 2)
- CPE (carboxypeptidase E)
- STC1 (stanniocalcin 1)
- CPT1A (carnitine palmitoyltransferase 1A)
- LYZ (lysozyme)
- HSPA1A (heat shock protein family A (Hsp70) member 1A)
- DCN (decorin)
- NIBAN1 (niban apoptosis regulator 1)
- NUAK1 (NUAK family kinase 1)
- CA2 (carbonic anhydrase 2)
- SOCS2 (suppressor of cytokine signaling 2)
- POLG2 (DNA polymerase gamma 2, accessory subunit)
- SNAI2 (snail family transcriptional repressor 2)
- CXCR4 (C-X-C motif chemokine receptor 4)
- SHB (SH2 domain containing adaptor protein B)
- CEMIP (cell migration inducing hyaluronidase 1)
- MAN1A1 (mannosidase alpha class 1A member 1)
- GATM (glycine amidinotransferase)
- SYNE2 (spectrin repeat containing nuclear envelope protein 2)
- KRT14 (keratin 14)
- MDK (midkine)
- COL1A1 (collagen type I alpha 1 chain)
- THBS2 (thrombospondin 2)
- TFPI2 (tissue factor pathway inhibitor 2)
